Organism: Homo sapiens
Source: Harmonizome dataset CM4AI KOLF21J CRISPRi Gene Perturbation Atlas
Set type: gene perturbation
Association: gene-gene perturbation associations by differential expression of gene A following perturbation of gene B
Measurement: gene expression by RNA-seq

Increased expression (235):
RHOJ, FAM180B, IL22RA1, TRIM15, ZEB2, DGAT2L6, CASP5, C8orf48, SKOR1, AADACL4, KCNJ9, DSG3, SLC6A1, ASB15, GRXCR1, COL19A1, SIX3, COX4I2, BLACAT1, FOXQ1, PLEKHG7, ABCC9, LURAP1L, NYAP2, PARP3,
PAX5, CD300A, SLC25A45, NPIPA8, SP6, ACY3, MPP4, CMSS1, ITIH2, KCNU1, SLC10A6, EPHB1, PLK2, ANKK1, MEIKIN, OPRL1, GPR26, GPR22, SLC9C2, NDUFA7, TRPV5, HAS1, GUCY2F, C1orf146, RGPD3,
DDX53, COXFA4L3, PROP1, HTRA4, DNAAF1, OTOR, FRG2C, FMOD, C9orf43, PKD2L1, CEACAM6, APOBEC3H, SEPTIN14, H1-6, H3-5, SMIM32, H3C13, LHFPL7, LY6L, CFAP107, CATSPERZ, DIPK1C, DEPP1, TCIM, FYB1,
TMPRSS3, TREX2, RAB36, ZIC4, CXCL16, CATSPERD, DAO, VSX2, CFAP99, PTPRC, RHOXF2, REG4, OR2A5, SGSM2, OVOL3, BHLHA9, GATA4, HNF1A, IL16, ASIC4, TMEM115, CAPN8, MYOT, KLRF1, PGC,
GDF10, HHEX, IL23R, FBXO32, KLHL1, AQP8, QNG1, GCOM1, FAM163A, WFDC8, SPINK9, ARPP19, CDH10, HUS1B, DQX1, HSD17B13, IBSP, APOH, APOD, IL17REL, LRRC49, GFI1B, ZNF132, CNTF, KCNA6,
NXNL1, RGSL1, PSKH2, MAB21L3, PRSS38, UBXN10, SH2D1B, TSPAN16, MEIS1, DRC1, GOLGA8H, GOLGA8T, LY6G6C, PHACTR3, SMIM17, TPPP3, BSPH1, CGB2, DRD2, URAD, WNT7B, COMP, CYP26B1, PLA1A, CNTD1,
EGR2, CHRNA6, ITGAL, GBA3, VPREB3, IRX4, NNMT, SPINT4, AGBL4, TMPRSS13, C5orf46, STOML3, A1CF, MMP13, ANXA8, CYP2C19, NPC1L1, BTBD16, TBPL2, SCIN, TCF21, ALOX5AP, CYP4B1, OR5A2, CD36,
NUTM2D, IL23A, TRAIP, HCN1, BUB1B, NPIPA1, MMGT1, MDFIC, RANBP17, PRELID1, MFAP4, NLRP12, MTR, SGCG, PTH2R, FOXI3, CYP4X1, MROH6, LINC02560, LYL1, SWT1, ALDH1A3, TTLL11, TWIST2, KCTD8,
ACAN, ZNF653, CACNA2D2, FAM177A1, SLIT2, RPS25, PNMA8A, ANK1, ARNT2, SLC9C1, PTPRD, NIPAL1, COA1, VDAC1, AEBP2, ATP6V0D1, APP-DT, METAP2, WNK1, UBE2T, NMNAT1, C5orf24, ZNF519, KASH5, POLR3A,
CSNK1G2, PRTFDC1, CDK3, ADSS2, AOX1, MROH9, TEN1, LRPAP1, ALG1L2, PSMB10

Decreased expression (118):
- BTK (Bruton tyrosine kinase)
- C10orf67 (chromosome 10 open reading frame 67)
- SPDYE2B (speedy/RINGO cell cycle regulator family member E2B)
- FOXO3 (forkhead box O3)
- SULT1C4 (sulfotransferase family 1C member 4)
- CXCL14 (C-X-C motif chemokine ligand 14)
- KCNJ11 (potassium inwardly rectifying channel subfamily J member 11)
- PAFAH1B2 (platelet activating factor acetylhydrolase 1b catalytic subunit 2)
- JPH4 (junctophilin 4)
- CMPK2 (cytidine/uridine monophosphate kinase 2)
- GGACT (gamma-glutamylamine cyclotransferase)
- PTGDS (prostaglandin D2 synthase)
- CELA2B (chymotrypsin like elastase 2B)
- PDCD1 (programmed cell death 1)
- ZMYND12 (zinc finger MYND-type containing 12)
- ZNF778 (zinc finger protein 778)
- UCHL1 (ubiquitin C-terminal hydrolase L1)
- GLB1L (galactosidase beta 1 like)
- MAFA (MAF bZIP transcription factor A)
- ELMO3 (engulfment and cell motility 3)
- SRP14 (signal recognition particle 14)
- FCGBP (Fc gamma binding protein)
- PDE6A (phosphodiesterase 6A)
- CES2 (carboxylesterase 2)
- NDUFS7 (NADH:ubiquinone oxidoreductase core subunit S7)
- MYCT1 (MYC target 1)
- SUSD4 (sushi domain containing 4)
- TIPIN (TIMELESS interacting protein)
- TIMMDC1 (translocase of inner mitochondrial membrane domain containing 1)
- ERAS (ES cell expressed Ras)
- PRB3 (proline rich protein BstNI subfamily 3)
- PRDM1 (PR/SET domain 1)
- PRRG4 (proline rich and Gla domain 4)
- CCDC86 (coiled-coil domain containing 86)
- CASS4 (Cas scaffold protein family member 4)
- TMEM255A (transmembrane protein 255A)
- CFDP1 (chromatin remodeling protein CFDP1)
- KMT5A (lysine methyltransferase 5A)
- MYL7 (myosin light chain 7)
- USP18 (ubiquitin specific peptidase 18)
- JARID2 (jumonji and AT-rich interaction domain containing 2)
- SLC22A31 (solute carrier family 22 member 31)
- SMIM41 (small integral membrane protein 41)
- PLAAT4 (phospholipase A and acyltransferase 4)
- INSL6 (insulin like 6)
- C11orf42 (chromosome 11 open reading frame 42)
- HJV (hemojuvelin BMP co-receptor)
- C1QTNF12 (C1q and TNF related 12)
- GARIN2 (golgi associated RAB2 interactor family member 2)
- SMPD3 (sphingomyelin phosphodiesterase 3)
- CPHXL (cytoplasmic polyadenylated homeobox like)
- CPS1 (carbamoyl-phosphate synthase 1)
- APOBEC3B (apolipoprotein B mRNA editing enzyme catalytic subunit 3B)
- CTAGE4 (CTAGE family member 4)
- OTUD7A (OTU deubiquitinase 7A)
- C1QTNF7 (C1q and TNF related 7)
- LENG1 (leukocyte receptor cluster member 1)
- PRRT4 (proline rich transmembrane protein 4)
- PABPC1L2B (poly(A) binding protein cytoplasmic 1 like 2B)
- GABRR1 (gamma-aminobutyric acid type A receptor subunit rho1)
- NPIPB7 (nuclear pore complex interacting protein family member B7)
- LTF (lactotransferrin)
- GEM (GTP binding protein overexpressed in skeletal muscle)
- ERICH5 (glutamate rich 5)
- PCP4L1 (Purkinje cell protein 4 like 1)
- PRRT3 (proline rich transmembrane protein 3)
- FBXO27 (F-box protein 27)
- GRID2IP (Grid2 interacting protein)
- SUSD5 (sushi domain containing 5)
- ERCC1 (ERCC excision repair 1, endonuclease non-catalytic subunit)
- MCM5 (minichromosome maintenance complex component 5)
- PRRC2C (proline rich coiled-coil 2C)
- COL2A1 (collagen type II alpha 1 chain)
- CACTIN (cactin, spliceosome C complex subunit)
- ANKRD46 (ankyrin repeat domain 46)
- ZSCAN16 (zinc finger and SCAN domain containing 16)
- ARL1 (ARF like GTPase 1)
- NAT14 (N-acetyltransferase 14 (putative))
- AJUBA (ajuba LIM protein)
- ETAA1 (ETAA1 activator of ATR kinase)
- IRGQ (immunity related GTPase Q)
- PPP1R14A (protein phosphatase 1 regulatory inhibitor subunit 14A)
- MMD (monocyte to macrophage differentiation associated)
- JOSD2 (Josephin domain containing 2)
- PDE1A (phosphodiesterase 1A)
- NATD1 (N-acetyltransferase domain containing 1)
- CLSTN2 (calsyntenin 2)
- PPA1 (inorganic pyrophosphatase 1)
- MCM10 (minichromosome maintenance 10 replication initiation factor)
- THEMIS2 (thymocyte selection associated family member 2)
- GRTP1 (growth hormone regulated TBC protein 1)
- JPT2 (Jupiter microtubule associated homolog 2)
- NREP (neuronal regeneration related protein)
- DKKL1 (dickkopf like acrosomal protein 1)
- TMEM109 (transmembrane protein 109)
- KIFC1 (kinesin family member C1)
- CATSPERQ (catsper channel auxiliary subunit theta)
- DCTN6 (dynactin subunit 6)
- NEURL2 (neuralized E3 ubiquitin protein ligase 2)
- UNC119B (unc-119 lipid binding chaperone B)
- MTCH1 (mitochondrial carrier 1)
- KATNIP (katanin interacting protein)
- CSKMT (citrate synthase lysine methyltransferase)
- DNPH1 (2'-deoxynucleoside 5'-phosphate N-hydrolase 1)
- ENTPD7 (ectonucleoside triphosphate diphosphohydrolase 7)
- MTARC2 (mitochondrial amidoxime reducing component 2)
- DGUOK (deoxyguanosine kinase)
- TTC23L (tetratricopeptide repeat domain 23 like)
- AVEN (apoptosis and caspase activation inhibitor)
- CNOT11 (CCR4-NOT transcription complex subunit 11)
- LMOD1 (leiomodin 1)
- ACACA (acetyl-CoA carboxylase alpha)
- RALYL (RALY RNA binding protein like)
- RAD50 (RAD50 double strand break repair protein)
- ABCF2 (ATP binding cassette subfamily F member 2)
- PITPNC1 (phosphatidylinositol transfer protein cytoplasmic 1)
- ARHGEF40 (Rho guanine nucleotide exchange factor 40)
- BCL2L11 (BCL2 like 11)

Gene list: CCNJL
cyclin J-like.  (NCBI Entrez Gene Database, 79616)
